Organism: Homo sapiens
Source: Harmonizome dataset CM4AI KOLF21J CRISPRi Gene Perturbation Atlas
Set type: gene perturbation
Association: gene-gene perturbation associations by differential expression of gene A following perturbation of gene B
Measurement: gene expression by RNA-seq

Increased expression (193):
AGTR1, TRIM17, PGBDF, SIRPB2, OSR2, NME5, GJB4, AIFM3, DSG3, NXPH3, LACC1, MYBPHL, RASL10A, SLC6A7, COLEC10, OR52H1, SLC26A9, CELF6, CD1C, ASB17, DIRAS2, TDRD9, HLA-DPA1, OR4D9, HMX2,
GSTT2, HES2, FGF6, FAM161B, CCDC80, MPL, TAS2R19, TNS4, CRH, TTPA, MAGED4, GMNC, LRRIQ4, SPINK13, HBZ, NR2F2, LRTM3, ALPG, VSIR, MGAM, SLC2A5, TMPRSS4, GRAP, BKGD, RNF183,
SMIM41, MYOCOS, FAM90A11, FAM237A, SRARP, C20orf204, IHO1, H2BC3, ANKRD40CL, TENT5C, TUBA4B, RBPMS, ASIC4, NUBPL, ITK, C1orf87, PRB4, TMEM229A, FAM153A, FABP9, LAPTM5, GOLGA6L4, CXCL16, LGSN, SAMD11,
WIPF2, UTS2, OVOL1, APOBEC4, SLC45A2, ZIC4, CD274, PAGE4, KCNK7, TH, NT5DC4, NPIPB15, NT5C1B, TIGIT, WFIKKN2, NCR3LG1, HS3ST6, KRT16, ZMYND10, C7orf33, ACSM5, C9orf57, ITGB3, RNF122, HOPX,
SLC6A13, TMEM139, RNASE10, OR52K1, CYSLTR1, MUC15, CRYBB3, HHLA2, BTNL8, POF1B, CERKL, KCNN4, S100Z, PCDH12, PRRX1, MAEL, HTR4, TMPRSS15, RNF112, COL12A1, PF4V1, ADAM29, CCNA1, LOXL4, ACSS1,
CLEC2A, STRC, PDK4, NPC1L1, ITGAL, ZPLD1, HPGDS, AGBL5, SLC51B, OR2AP1, FGF10, TMEM253, KCNA1, RHAG, FAT2, LHX3, SLC7A4, NUTM2D, KCNA2, TRPM8, ENPP3, FSTL4, DGCR8, COL8A1, ODF2L,
TRABD2A, TMEM167A, LCTL, STAT6, MLLT10, PITX2, TDRD7, HRK, HSPB9, MICOS10, PPIP5K1, SDR42E2, POLR1B, CPSF6, TMPPE, C1orf174, ALDH2, H4C9, INKA2, VPS36, BRD10, ZBTB9, SLC6A9, RELL1, ACAP3,
KCND2, EDNRA, CFAP36, ARHGAP9, ZNF527, SPMIP6, NR1D2, ICE1, DACT3, DAXX, NALCN, HS6ST2, AKIRIN2, ZNF20, FBF1, TNFRSF10D, CDC37L1, CDH1

Decreased expression (119):
- BMP4 (bone morphogenetic protein 4)
- ACMSD (aminocarboxymuconate semialdehyde decarboxylase)
- RIC1 (RIC1 partner of RAB6A GEF complex)
- CSGALNACT1 (chondroitin sulfate N-acetylgalactosaminyltransferase 1)
- MYO15A (myosin XVA)
- RP1L1 (RP1 like 1)
- P2RX3 (purinergic receptor P2X 3)
- AP2B1 (adaptor related protein complex 2 subunit beta 1)
- ARHGAP4 (Rho GTPase activating protein 4)
- GPANK1 (G-patch domain and ankyrin repeats 1)
- DNAJC1 (DnaJ heat shock protein family (Hsp40) member C1)
- DNAH12 (dynein axonemal heavy chain 12)
- C19orf67 (chromosome 19 open reading frame 67)
- EXTL1 (exostosin like glycosyltransferase 1)
- CDHR4 (cadherin related family member 4)
- KCNS1 (potassium voltage-gated channel modifier subfamily S member 1)
- TMPRSS7 (transmembrane serine protease 7)
- GC (GC vitamin D binding protein)
- TSKS (testis specific serine kinase substrate)
- C8orf74 (chromosome 8 open reading frame 74)
- ADAM20 (ADAM metallopeptidase domain 20)
- LPA (lipoprotein(a))
- CD38 (CD38 molecule)
- GYS2 (glycogen synthase 2)
- SLC16A8 (solute carrier family 16 member 8)
- ARG1 (arginase 1)
- CAGE1 (cancer antigen 1)
- DUSP13B (dual specificity phosphatase 13B)
- RAB36 (RAB36, member RAS oncogene family)
- SYT5 (synaptotagmin 5)
- EPOP (elongin BC and polycomb repressive complex 2 associated protein)
- GOLGA8H (golgin A8 family member H)
- CD1D (CD1d molecule)
- DSG1 (desmoglein 1)
- SLC5A8 (solute carrier family 5 member 8)
- AMH (anti-Mullerian hormone)
- TNNI1 (troponin I1, slow skeletal type)
- HLA-DOB (major histocompatibility complex, class II, DO beta)
- FAM43B (family with sequence similarity 43 member B)
- RPS21-DT (RPS21 divergent transcript)
- LYL1 (LYL1 basic helix-loop-helix family member)
- OPTC (opticin)
- GGT1 (gamma-glutamyltransferase 1)
- UBTF (upstream binding transcription factor)
- MARCKSL1 (MARCKS like 1)
- RGP1 (RGP1 partner of RAB6A GEF complex)
- IFI6 (interferon alpha inducible protein 6)
- CFAP53 (cilia and flagella associated protein 53)
- C3orf38 (chromosome 3 open reading frame 38)
- UPK1A (uroplakin 1A)
- CHML (CHM like Rab escort protein)
- SYT16 (synaptotagmin 16)
- ABCE1 (ATP binding cassette subfamily E member 1)
- SSTR2 (somatostatin receptor 2)
- SULT1A3 (sulfotransferase family 1A member 3)
- HLA-DQB1 (major histocompatibility complex, class II, DQ beta 1)
- ZNF99 (zinc finger protein 99)
- DIP2C (DIP2 acetate--CoA ligase C (putative))
- RAD23B (RAD23 nucleotide excision repair protein B)
- INPP4A (inositol polyphosphate-4-phosphatase type I A)
- NRDC (nardilysin convertase)
- PRSS48 (serine protease 48)
- PER2 (period circadian regulator 2)
- ATP2A1 (ATPase sarcoplasmic/endoplasmic reticulum Ca2+ transporting 1)
- ESS2 (ess-2 spliceosome associated protein)
- ADGRG2 (adhesion G protein-coupled receptor G2)
- CEP131 (centrosomal protein 131)
- LTC4S (leukotriene C4 synthase)
- IL6R (interleukin 6 receptor)
- CFD (complement factor D)
- SLC2A1 (solute carrier family 2 member 1)
- H3C10 (H3 clustered histone 10)
- NOXO1 (NADPH oxidase organizer 1)
- PIK3CB (phosphatidylinositol-4,5-bisphosphate 3-kinase catalytic subunit beta)
- EPHB4 (EPH receptor B4)
- RP9 (RP9 pre-mRNA splicing factor)
- FOXL2 (forkhead box L2)
- FRAT1 (FRAT regulator of Wnt signaling pathway 1)
- RPS15 (ribosomal protein S15)
- PHF19 (PHD finger protein 19)
- FSD1L (fibronectin type III and SPRY domain containing 1 like)
- STARD3NL (STARD3 N-terminal like)
- FITM2 (fat storage inducing transmembrane protein 2)
- ITGA6 (integrin subunit alpha 6)
- ADGRL4 (adhesion G protein-coupled receptor L4)
- INCA1 (inhibitor of CDK, cyclin A1 interacting protein 1)
- ARL6IP6 (ARF like GTPase 6 interacting protein 6)
- CDCA5 (cell division cycle associated 5)
- PIN4 (peptidylprolyl cis/trans isomerase, NIMA-interacting 4)
- LHPP (phospholysine phosphohistidine inorganic pyrophosphate phosphatase)
- GABRG2 (gamma-aminobutyric acid type A receptor subunit gamma2)
- ZNF655 (zinc finger protein 655)
- IL12RB2 (interleukin 12 receptor subunit beta 2)
- MAPK8IP1 (mitogen-activated protein kinase 8 interacting protein 1)
- ZSCAN2 (zinc finger and SCAN domain containing 2)
- MGAT5B (alpha-1,6-mannosylglycoprotein 6-beta-N-acetylglucosaminyltransferase B)
- LINGO3 (leucine rich repeat and Ig domain containing 3)
- RENBP (renin binding protein)
- SYNM (synemin)
- PPM1G (protein phosphatase, Mg2+/Mn2+ dependent 1G)
- DDIT4L (DNA damage inducible transcript 4 like)
- OAZ3 (ornithine decarboxylase antizyme 3)
- ERBB3 (erb-b2 receptor tyrosine kinase 3)
- FASTKD3 (FASTK mitochondrial RNA regulator 3)
- POU2F2 (POU class 2 homeobox 2)
- TECR (trans-2,3-enoyl-CoA reductase)
- SLC25A6 (solute carrier family 25 member 6)
- ACOT2 (acyl-CoA thioesterase 2)
- SGTB (small glutamine rich tetratricopeptide repeat co-chaperone beta)
- HGH1 (HGH1 cochaperone)
- LAGE3 (L antigen family member 3)
- TIGAR (TP53 induced glycolysis regulatory phosphatase)
- CDK6 (cyclin dependent kinase 6)
- POU3F1 (POU class 3 homeobox 1)
- GNG3 (G protein subunit gamma 3)
- OXTR (oxytocin receptor)
- USP35 (ubiquitin specific peptidase 35)
- HYAL3 (hyaluronidase 3)
- CD7 (CD7 molecule)

Gene set: DNASE1
deoxyribonuclease I. This gene encodes a member of the DNase family. This protein is stored in the zymogen granules of the nuclear envelope and functions by cleaving DNA in an endonucleolytic manner. At least six autosomal codominant alleles have been characterized, DNASE1*1 through DNASE1*6, and the sequence of DNASE1*2 represented in this record. Mutations in this gene have been associated with systemic lupus erythematosus (SLE), an autoimmune disease. A recombinant form of this protein is used to treat the one of the symptoms of cystic fibrosis by hydrolyzing the extracellular DNA in sputum and reducing its viscosity. Alternate transcriptional splice variants of this gene have been observed but have not been thoroughly characterized. [provided by RefSeq, Jul 2008] (NCBI Entrez Gene Database, 1773)
